# TAK-733_NCI-H460

Organism: Homo sapiens
Source: Harmonizome dataset Tahoe Therapeutics Tahoe 100M Perturbation Atlas
Set type: drug perturbation
Association: gene-drug perturbation associations by differential expression of gene following drug perturbation
Measurement: gene expression by RNA-seq

TAK-733 perturbation in NCI-H460 cell line (Tahoe Therapeutics)

Increased expression (100):
- PDE10A (phosphodiesterase 10A)
- EEF2 (eukaryotic translation elongation factor 2)
- MYOF (myoferlin)
- CDH11 (cadherin 11)
- TRIO (trio Rho guanine nucleotide exchange factor)
- GDA (guanine deaminase)
- SPTBN1 (spectrin beta, non-erythrocytic 1)
- PDLIM5 (PDZ and LIM domain 5)
- COL8A1 (collagen type VIII alpha 1 chain)
- DST (dystonin)
- SAMD4A (sterile alpha motif domain containing 4A)
- DYNC1H1 (dynein cytoplasmic 1 heavy chain 1)
- TXNRD1 (thioredoxin reductase 1)
- CD109 (CD109 molecule)
- AGTPBP1 (ATP/GTP binding carboxypeptidase 1)
- STC2 (stanniocalcin 2)
- HSP90AA1 (heat shock protein 90 alpha family class A member 1)
- HSPA8 (heat shock protein family A (Hsp70) member 8)
- TBXT (T-box transcription factor T)
- FLNB (filamin B)
- HNRNPA1 (heterogeneous nuclear ribonucleoprotein A1)
- PABPC1 (poly(A) binding protein cytoplasmic 1)
- LAMC1 (laminin subunit gamma 1)
- CTIF (cap binding complex dependent translation initiation factor)
- HERC4 (HECT and RLD domain containing E3 ubiquitin protein ligase 4)
- ASPH (aspartate beta-hydroxylase)
- PRRC2C (proline rich coiled-coil 2C)
- HSP90AB1 (heat shock protein 90 alpha family class B member 1)
- GBE1 (1,4-alpha-glucan branching enzyme 1)
- MB21D2 (Mab-21 domain containing 2)
- EEF1A1 (eukaryotic translation elongation factor 1 alpha 1)
- GALNT2 (polypeptide N-acetylgalactosaminyltransferase 2)
- LAMA1 (laminin subunit alpha 1)
- ABL2 (ABL proto-oncogene 2, non-receptor tyrosine kinase)
- ANXA2 (annexin A2)
- RUNX1 (RUNX family transcription factor 1)
- NFE2L2 (NFE2 like bZIP transcription factor 2)
- SH3KBP1 (SH3 domain containing kinase binding protein 1)
- RASSF8 (Ras association domain family member 8)
- LIMCH1 (LIM and calponin homology domains 1)
- FLNA (filamin A)
- GPRC5A (G protein-coupled receptor class C group 5 member A)
- GAPDH (glyceraldehyde-3-phosphate dehydrogenase)
- GRAMD1B (GRAM domain containing 1B)
- HSP90B1 (heat shock protein 90 beta family member 1)
- NDRG1 (N-myc downstream regulated 1)
- FMNL2 (formin like 2)
- LOC112694756 (uncharaterized LOC112694756)
- KYNU (kynureninase)
- PM20D1 (peptidase M20 domain containing 1)
- RPL3 (ribosomal protein L3)
- DGKD (diacylglycerol kinase delta)
- COL5A2 (collagen type V alpha 2 chain)
- ATXN1 (ataxin 1)
- MYH9 (myosin heavy chain 9)
- ESYT2 (extended synaptotagmin 2)
- NR3C1 (nuclear receptor subfamily 3 group C member 1)
- EPB41L3 (erythrocyte membrane protein band 4.1 like 3)
- USP9X (ubiquitin specific peptidase 9 X-linked)
- PSD3 (pleckstrin and Sec7 domain containing 3)
- SFTPA2 (surfactant protein A2)
- PJA2 (praja ring finger ubiquitin ligase 2)
- ACBD6 (acyl-CoA binding domain containing 6)
- PTEN (phosphatase and tensin homolog)
- NR4A3 (nuclear receptor subfamily 4 group A member 3)
- ZEB2 (zinc finger E-box binding homeobox 2)
- P3H2 (prolyl 3-hydroxylase 2)
- CANX (calnexin)
- NONO (non-POU domain containing octamer binding)
- NCOR2 (nuclear receptor corepressor 2)
- IGF1R (insulin like growth factor 1 receptor)
- TBC1D8 (TBC1 domain family member 8)
- ANTXR1 (ANTXR cell adhesion molecule 1)
- LDHA (lactate dehydrogenase A)
- TIPARP (TCDD inducible poly(ADP-ribose) polymerase)
- MN1 (MN1 proto-oncogene, transcriptional regulator)
- SMAD2 (SMAD family member 2)
- SRRM2 (serine/arginine repetitive matrix 2)
- MSN (moesin)
- CRIM1 (cysteine rich transmembrane BMP regulator 1)
- CSNK1A1 (casein kinase 1 alpha 1)
- CTBP2 (C-terminal binding protein 2)
- MAP7 (microtubule associated protein 7)
- SEPTIN9 (septin 9)
- IGFBP3 (insulin like growth factor binding protein 3)
- FAT1 (FAT atypical cadherin 1)
- LOC102724023 (glutamine amidotransferase class 1 domain containing 3B)
- PLEC (plectin)
- SET (SET nuclear proto-oncogene)
- EIF4A1 (eukaryotic translation initiation factor 4A1)
- HUWE1 (HECT, UBA and WWE domain containing E3 ubiquitin protein ligase 1)
- CREB3L2 (cAMP responsive element binding protein 3 like 2)
- FLRT2 (fibronectin leucine rich transmembrane protein 2)
- ALPK2 (alpha kinase 2)
- ABLIM1 (actin binding LIM protein 1)
- GLCCI1 (glucocorticoid induced 1)
- CTNNA1 (catenin alpha 1)
- OLFML2A (olfactomedin like 2A)
- APLP2 (amyloid beta precursor like protein 2)
- CARD16 (caspase recruitment domain family member 16)

Decreased expression (100):
CD55, PDE4D, ADAMTS6, PDE3A, SEMA3A, EFNA5, PTMA, TPT1, ZC3HAV1, PLCB1, TMSB10, NALF1, RPS24, RPLP1, PTPN12, HSPA5, RPL35A, VIM, NCKAP5, DPP10, SLC39A8, FNDC3B, RPS6, RPL37A, RBMS3,
RPL31, RPL34, RPLP2, BCAS3, RPS19, WARS1, RPS27A, ITGA2, TFPI2, ESM1, RPS29, TENM3, CDH13, S100A6, RIGI, CXCL8, THSD4, SERPINE2, GNAS, VCL, KIAA0825, AGAP1, RPS21, RPL26, IL6,
OASL, SOX4, FTL, DDX60, OSMR, DHRSX, RPL12, RTN1, SCD, CCDC68, NCOA7, SOX6, PTGR1, RPS14, IER3, ZMYND8, RPL9, PMAIP1, CTNND2, IFIH1, MAML3, RPS16, RPL39, FNDC3A, RPS23,
RPS8, PDE4B, TFPI, DCBLD2, RPL38, PCDH15, PDE1C, RPL37, MDM2, FN1, LSAMP, PCDH9, SEMA3D, BMERB1, PGM2L1, RPL13A, WSB1, RPS28, RPS11, RPS25, STC1, TPM4, RPS15, CNOT2, PRSS23
